CPC006 A375 24H-BRD-K02113016-44.4
Homo sapiens, Enrichr library LINCS L1000 Chem Pert

Set type: genes differentially expressed after treatment with a drug or compound
Resource: https://clue.io/

Up-regulated or higher (116):
- THAP11 (THAP domain containing 11)
- ELOVL6 (ELOVL fatty acid elongase 6)
- DTNA (dystrobrevin alpha)
- GNL3L (G protein nucleolar 3 like)
- GAPDH (glyceraldehyde-3-phosphate dehydrogenase)
- ARL4A (ARF like GTPase 4A)
- GOLGA2 (golgin A2)
- BAHCC1 (BAH domain and coiled-coil containing 1)
- NR1H2 (nuclear receptor subfamily 1 group H member 2)
- ZWINT (ZW10 interacting kinetochore protein)
- ELAVL2 (ELAV like RNA binding protein 2)
- ARHGAP28 (Rho GTPase activating protein 28)
- AKR1B1 (aldo-keto reductase family 1 member B)
- IFNW1 (interferon omega 1)
- UTP14A (UTP14A small subunit processome component)
- DCAF10 (DDB1 and CUL4 associated factor 10)
- ING1 (inhibitor of growth family member 1)
- DGCR6L (DiGeorge syndrome critical region gene 6 like)
- AMDHD2 (amidohydrolase domain containing 2)
- JPT2 (Jupiter microtubule associated homolog 2)
- ANGPT2 (angiopoietin 2)
- LSM14A (LSM14A mRNA processing body assembly factor)
- ENDOU (endonuclease, poly(U) specific)
- CNOT4 (CCR4-NOT transcription complex subunit 4)
- ZNHIT2 (zinc finger HIT-type containing 2)
- GRID2 (glutamate ionotropic receptor delta type subunit 2)
- ADCY2 (adenylate cyclase 2)
- ZNF493 (zinc finger protein 493)
- AASS (aminoadipate-semialdehyde synthase)
- CARHSP1 (calcium regulated heat stable protein 1)
- NSUN5 (NOP2/Sun RNA methyltransferase 5)
- CDKN2D (cyclin dependent kinase inhibitor 2D)
- CD40 (CD40 molecule)
- ZSCAN12 (zinc finger and SCAN domain containing 12)
- HAVCR1 (hepatitis A virus cellular receptor 1)
- TCERG1 (transcription elongation regulator 1)
- TGFB2 (transforming growth factor beta 2)
- ZXDB (zinc finger X-linked duplicated B)
- CEP83 (centrosomal protein 83)
- FBXO11 (F-box protein 11)
- UBQLN2 (ubiquilin 2)
- GYPA (glycophorin A (MNS blood group))
- DR1 (down-regulator of transcription 1)
- ADAMTS7 (ADAM metallopeptidase with thrombospondin type 1 motif 7)
- ACBD3 (acyl-CoA binding domain containing 3)
- NTRK2 (neurotrophic receptor tyrosine kinase 2)
- MLLT10 (MLLT10 histone lysine methyltransferase DOT1L cofactor)
- TMEM97 (transmembrane protein 97)
- HSD17B11 (hydroxysteroid 17-beta dehydrogenase 11)
- STXBP1 (syntaxin binding protein 1)
- SMNDC1 (survival motor neuron domain containing 1)
- CCL25 (C-C motif chemokine ligand 25)
- PKP3 (plakophilin 3)
- APOE (apolipoprotein E)
- CCDC177 (coiled-coil domain containing 177)
- GABRB3 (gamma-aminobutyric acid type A receptor subunit beta3)
- FERMT2 (FERM domain containing kindlin 2)
- CAPG (capping actin protein, gelsolin like)
- ELAC2 (elaC ribonuclease Z 2)
- ZKSCAN5 (zinc finger with KRAB and SCAN domains 5)
- FAM13B (family with sequence similarity 13 member B)
- NOX4 (NADPH oxidase 4)
- CBLB (Cbl proto-oncogene B)
- C2CD5 (C2 calcium dependent domain containing 5)
- TALDO1 (transaldolase 1)
- TANC2 (tetratricopeptide repeat, ankyrin repeat and coiled-coil containing 2)
- ARHGAP33 (Rho GTPase activating protein 33)
- GGCX (gamma-glutamyl carboxylase)
- WASHC3 (WASH complex subunit 3)
- PATJ (PATJ crumbs cell polarity complex component)
- XPO7 (exportin 7)
- GYG2 (glycogenin 2)
- CEP135 (centrosomal protein 135)
- B4GALT4 (beta-1,4-galactosyltransferase 4)
- ANKRA2 (ankyrin repeat family A member 2)
- FXN (frataxin)
- APPBP2 (amyloid beta precursor protein binding protein 2)
- IL6ST (interleukin 6 cytokine family signal transducer)
- TCTA (T cell leukemia translocation altered)
- ADH5 (alcohol dehydrogenase 5 (class III), chi polypeptide)
- ARHGAP35 (Rho GTPase activating protein 35)
- UBE2C (ubiquitin conjugating enzyme E2 C)
- BTF3P11 (basic transcription factor 3 pseudogene 11)
- ATG9A (autophagy related 9A)
- MOCS2 (molybdenum cofactor synthesis 2)
- BCLAF1 (BCL2 associated transcription factor 1)
- ATP1B1 (ATPase Na+/K+ transporting subunit beta 1)
- ZZEF1 (zinc finger ZZ-type and EF-hand domain containing 1)
- P4HTM (prolyl 4-hydroxylase, transmembrane)
- CDH3 (cadherin 3)
- HNRNPH3 (heterogeneous nuclear ribonucleoprotein H3)
- GH1 (growth hormone 1)
- CALU (calumenin)
- COL8A2 (collagen type VIII alpha 2 chain)
- AP2S1 (adaptor related protein complex 2 subunit sigma 1)
- ZNF783 (zinc finger protein 783)
- LGR4 (leucine rich repeat containing G protein-coupled receptor 4)
- MBTPS1 (membrane bound transcription factor peptidase, site 1)
- ASRGL1 (asparaginase and isoaspartyl peptidase 1)
- ZYX (zyxin)
- CEP76 (centrosomal protein 76)
- FAM163A (family with sequence similarity 163 member A)
- DDB2 (damage specific DNA binding protein 2)
- AKT1 (AKT serine/threonine kinase 1)
- DTX2 (deltex E3 ubiquitin ligase 2)
- AURKA (aurora kinase A)
- TGFBR2 (transforming growth factor beta receptor 2)
- DYNLT3 (dynein light chain Tctex-type 3)
- GDF10 (growth differentiation factor 10)
- ZNF512B (zinc finger protein 512B)
- INF2 (inverted formin 2)
- GREM2 (gremlin 2, DAN family BMP antagonist)
- ATF1 (activating transcription factor 1)
- ENC1 (ectodermal-neural cortex 1)
- DIPK2B (divergent protein kinase domain 2B)
- PICALM (phosphatidylinositol binding clathrin assembly protein)

Down-regulated or lower (114):
ABCC6 ABCC8 ADM AGPAT1 AGPAT2 AHCYL2 AIMP2 AJAP1 ALDH18A1 ANKRD12 ANKRD27 ANO10 ANPEP APPBP2 ARHGDIB ARL4C ARMC8 ASB1 ATP5MJ AZGP1 BCL6 BFAR BMAL1 BTN3A1 C2CD2
C6orf62 CACNA1I CACNB1 CADM4 CASP10 CCDC33 CCDC40 CCL19 CCL22 CCL5 CD164 CD47 CD6 CD63 CD84 CD86 CDC45 CDH18 CDKL5 CDV3 CENPE CEP170 CGREF1 CLDN18 CNTLN
COL11A2 COL4A6 COL5A1 CRYGC DAXX DCP1A DCPS DDX27 DEGS1 DENR DHRS2 DNAJC1 DRD1 EGFR EHMT1 EID1 ELMO1 EML3 EP300 ERG28 FGF18 GFI1B GK GNAS GORASP2
GPATCH3 GPR25 GRK3 GTF2A1 H2AZ2 H2BC5 HES1 HFE HGF HMG20B HROB HSPH1 IGF2R IGHM IL17RC KAZALD1 KIFBP LSR MELK MPC1 MYL9 NOP14-AS1 NR3C1 OXCT1 PCM1
PLEKHH3 PRUNE1 PSME2 RPN1 SKIC2 SLC35F2 SLC37A4 STAT5B TEX41 TFDP1 TIMM17B TMEM259 TOP2A ZNF586
